# Molindone

Organism: Homo sapiens
Source: Enrichr library Proteomics Drug Atlas 2023
Set type: proteins whose abundance changes after treatment with a compound
Resource: https://www.nature.com/articles/s41587-022-01539-0

Up-regulated or higher (142):
- ACTBL2 (actin beta like 2)
- ACTN4 (actinin alpha 4)
- AEBP2 (AE binding protein 2)
- AHCY (adenosylhomocysteinase)
- ALDH1A1 (aldehyde dehydrogenase 1 family member A1)
- AMPD1 (adenosine monophosphate deaminase 1)
- ANTXR2 (ANTXR cell adhesion molecule 2)
- ANXA1 (annexin A1)
- ANXA2 (annexin A2)
- ATP5IF1 (ATP synthase inhibitory factor subunit 1)
- ATP7B (ATPase copper transporting beta)
- AURKAIP1 (aurora kinase A interacting protein 1)
- BRD10 (bromodomain containing 10)
- CAP1 (cyclase associated actin cytoskeleton regulatory protein 1)
- CBX3 (chromobox 3)
- CCDC14 (coiled-coil domain containing 14)
- CCDC57 (coiled-coil domain containing 57)
- CFL1 (cofilin 1)
- CHCHD1 (coiled-coil-helix-coiled-coil-helix domain containing 1)
- CHRD (chordin)
- CNBP (CCHC-type zinc finger nucleic acid binding protein)
- CNTNAP4 (contactin associated protein family member 4)
- COL13A1 (collagen type XIII alpha 1 chain)
- COMTD1 (catechol-O-methyltransferase domain containing 1)
- DIPK1B (divergent protein kinase domain 1B)
- DNAH14 (dynein axonemal heavy chain 14)
- DOCK3 (dedicator of cytokinesis 3)
- DOHH (deoxyhypusine hydroxylase)
- DYNLL1 (dynein light chain LC8-type 1)
- EEF1A1 (eukaryotic translation elongation factor 1 alpha 1)
- EEF1G (eukaryotic translation elongation factor 1 gamma)
- ENO1 (enolase 1)
- EZR (ezrin)
- FBXW8 (F-box and WD repeat domain containing 8)
- FDX1 (ferredoxin 1)
- GABPB1 (GA binding protein transcription factor subunit beta 1)
- GAPDH (glyceraldehyde-3-phosphate dehydrogenase)
- GAS6 (growth arrest specific 6)
- GK5 (glycerol kinase 5)
- GSE1 (Gse1 coiled-coil protein)
- H1-2 (H1.2 linker histone, cluster member)
- H1-4 (H1.4 linker histone, cluster member)
- H2AZ1 (H2A.Z variant histone 1)
- HMGB1 (high mobility group box 1)
- HMGCR (3-hydroxy-3-methylglutaryl-CoA reductase)
- HNRNPA1 (heterogeneous nuclear ribonucleoprotein A1)
- HNRNPC (heterogeneous nuclear ribonucleoprotein C)
- HNRNPU (heterogeneous nuclear ribonucleoprotein U)
- HSP90AA1 (heat shock protein 90 alpha family class A member 1)
- HSPA6 (heat shock protein family A (Hsp70) member 6)
- HSPA8 (heat shock protein family A (Hsp70) member 8)
- HSPA9 (heat shock protein family A (Hsp70) member 9)
- HSPD1 (heat shock protein family D (Hsp60) member 1)
- HYLS1 (HYLS1 centriolar and ciliogenesis associated)
- IFT43 (intraflagellar transport 43)
- IP6K2 (inositol hexakisphosphate kinase 2)
- ITPR2 (inositol 1,4,5-trisphosphate receptor type 2)
- KDM4D (lysine demethylase 4D)
- KMT2B (lysine methyltransferase 2B)
- LDHA (lactate dehydrogenase A)
- MARCHF7 (membrane associated ring-CH-type finger 7)
- MKS1 (MKS transition zone complex subunit 1)
- MLF1 (myeloid leukemia factor 1)
- MLH3 (mutL homolog 3)
- MRPL34 (mitochondrial ribosomal protein L34)
- MRPL57 (mitochondrial ribosomal protein L57)
- MYH7B (myosin heavy chain 7B)
- MYL3 (myosin light chain 3)
- NAA50 (N-alpha-acetyltransferase 50, NatE catalytic subunit)
- NAP1L1 (nucleosome assembly protein 1 like 1)
- NDUFAB1 (NADH:ubiquinone oxidoreductase subunit AB1)
- NEK4 (NIMA related kinase 4)
- NFE2L2 (NFE2 like bZIP transcription factor 2)
- NFYB (nuclear transcription factor Y subunit beta)
- NPM1 (nucleophosmin 1)
- NPRL2 (NPR2 like, GATOR1 complex subunit)
- PA2G4 (proliferation-associated 2G4)
- PACRGL (parkin coregulated like)
- PARP16 (poly(ADP-ribose) polymerase family member 16)
- PIP (prolactin induced protein)
- PIP5K1C (phosphatidylinositol-4-phosphate 5-kinase type 1 gamma)
- PPIA (peptidylprolyl isomerase A)
- PREX1 (phosphatidylinositol-3,4,5-trisphosphate dependent Rac exchange factor 1)
- PRRX2 (paired related homeobox 2)
- PSMA6 (proteasome 20S subunit alpha 6)
- PTK6 (protein tyrosine kinase 6)
- RAB36 (RAB36, member RAS oncogene family)
- RAB3C (RAB3C, member RAS oncogene family)
- RASSF8 (Ras association domain family member 8)
- RGN (regucalcin)
- RHOA (ras homolog family member A)
- RNF114 (ring finger protein 114)
- RNF146 (ring finger protein 146)
- RNF220 (ring finger protein 220)
- RPL10A (ribosomal protein L10a)
- RPL12 (ribosomal protein L12)
- RPL13A (ribosomal protein L13a)
- RPL18A (ribosomal protein L18a)
- RPL24 (ribosomal protein L24)
- RPL31 (ribosomal protein L31)
- RPL36AL (ribosomal protein L36a like)
- RPL37A (ribosomal protein L37a)
- RPL3L (ribosomal protein L3 like)
- RPS11 (ribosomal protein S11)
- RPS14 (ribosomal protein S14)
- RPS15 (ribosomal protein S15)
- RPS20 (ribosomal protein S20)
- RPS23 (ribosomal protein S23)
- RPS6 (ribosomal protein S6)
- RPS8 (ribosomal protein S8)
- SARAF (store-operated calcium entry associated regulatory factor)
- SEPTIN4 (septin 4)
- SERBP1 (SERPINE1 mRNA binding protein 1)
- SFI1 (SFI1 centrin binding protein)
- SH3BP2 (SH3 domain binding protein 2)
- SH3YL1 (SH3 and SYLF domain containing 1)
- SLIRP (SRA stem-loop interacting RNA binding protein)
- SORT1 (sortilin 1)
- SP100 (SP100 nuclear body protein)
- TANC2 (tetratricopeptide repeat, ankyrin repeat and coiled-coil containing 2)
- TBC1D32 (TBC1 domain family member 32)
- TCP11L1 (t-complex 11 like 1)
- TMEM161B (transmembrane protein 161B)
- TMEM64 (transmembrane protein 64)
- TOB1 (transducer of ERBB2, 1)
- TPI1 (triosephosphate isomerase 1)
- TPM3 (tropomyosin 3)
- TRIM29 (tripartite motif containing 29)
- TRIR (telomerase RNA component interacting RNase)
- TTLL4 (tubulin tyrosine ligase like 4)
- TUBA1A (tubulin alpha 1a)
- TUBB3 (tubulin beta 3 class III)
- ULK1 (unc-51 like autophagy activating kinase 1)
- WDR90 (WD repeat domain 90)
- WNT10B (Wnt family member 10B)
- ZBTB5 (zinc finger and BTB domain containing 5)
- ZDHHC2 (zDHHC palmitoyltransferase 2)
- ZNF226 (zinc finger protein 226)
- ZNF296 (zinc finger protein 296)
- ZNF385B (zinc finger protein 385B)
- ZNF639 (zinc finger protein 639)
- ZNF692 (zinc finger protein 692)

Down-regulated or lower (140):
- SLC9B2 (solute carrier family 9 member B2)
- HACD1 (3-hydroxyacyl-CoA dehydratase 1)
- PPP1R2B (PPP1R2 family member B)
- CMC2 (C-X9-C motif containing 2)
- ARHGEF4 (Rho guanine nucleotide exchange factor 4)
- ZFYVE28 (zinc finger FYVE-type containing 28)
- OPA3 (outer mitochondrial membrane lipid metabolism regulator OPA3)
- IFITM3 (interferon induced transmembrane protein 3)
- ZBTB44 (zinc finger and BTB domain containing 44)
- FANCC (FA complementation group C)
- TNFSF9 (TNF superfamily member 9)
- TMEM179B (transmembrane protein 179B)
- TIGD1 (tigger transposable element derived 1)
- SERINC1 (serine incorporator 1)
- SYTL2 (synaptotagmin like 2)
- SLC25A38 (solute carrier family 25 member 38)
- FTL (ferritin light chain)
- GKAP1 (G kinase anchoring protein 1)
- FKBP14 (FKBP prolyl isomerase 14)
- PLAUR (plasminogen activator, urokinase receptor)
- FBXW2 (F-box and WD repeat domain containing 2)
- STARD3NL (STARD3 N-terminal like)
- NDUFB11 (NADH:ubiquinone oxidoreductase subunit B11)
- ZNF16 (zinc finger protein 16)
- POLR2M (RNA polymerase II subunit M)
- S100A6 (S100 calcium binding protein A6)
- WWOX (WW domain containing oxidoreductase)
- ACTN4 (actinin alpha 4)
- FBXO2 (F-box protein 2)
- EPDR1 (ependymin related 1)
- PKLR (pyruvate kinase L/R)
- IKBKG (inhibitor of nuclear factor kappa B kinase regulatory subunit gamma)
- SLC37A1 (solute carrier family 37 member 1)
- ADAP2 (ArfGAP with dual PH domains 2)
- ZNF888 (zinc finger protein 888)
- RNASET2 (ribonuclease T2)
- STMN2 (stathmin 2)
- GJB3 (gap junction protein beta 3)
- BORA (BORA aurora kinase A activator)
- BCL9 (BCL9 transcription coactivator)
- CSRNP2 (cysteine and serine rich nuclear protein 2)
- VWA1 (von Willebrand factor A domain containing 1)
- SLC25A39 (solute carrier family 25 member 39)
- FZD1 (frizzled class receptor 1)
- SPATA2 (spermatogenesis associated 2)
- DRC4 (dynein regulatory complex subunit 4)
- ZC3H6 (zinc finger CCCH-type containing 6)
- GUK1 (guanylate kinase 1)
- FAM3A (FAM3 metabolism regulating signaling molecule A)
- XPA (XPA, DNA damage recognition and repair factor)
- KCTD21 (potassium channel tetramerization domain containing 21)
- CHKB (choline kinase beta)
- INPP5J (inositol polyphosphate-5-phosphatase J)
- ZIC5 (Zic family zinc finger 5)
- METTL22 (methyltransferase 22, Kin17 lysine)
- LYST (lysosomal trafficking regulator)
- TULP4 (TUB like protein 4)
- ZNF532 (zinc finger protein 532)
- DHCR24 (24-dehydrocholesterol reductase)
- SERPINI1 (serpin family I member 1)
- PTMS (parathymosin)
- ZFP36L1 (ZFP36 like 1 zinc finger CCCH-type)
- HBA1 (hemoglobin subunit alpha 1)
- SNX29 (sorting nexin 29)
- SCAND1 (SCAN domain containing 1)
- XDH (xanthine dehydrogenase)
- PLSCR3 (phospholipid scramblase 3)
- NDUFB8 (NADH:ubiquinone oxidoreductase subunit B8)
- CD63 (CD63 molecule)
- NAA80 (N-alpha-acetyltransferase 80, NatH catalytic subunit)
- ZNF250 (zinc finger protein 250)
- CTDSPL (CTD small phosphatase like)
- NMU (neuromedin U)
- NAGS (N-acetylglutamate synthase)
- IGF1R (insulin like growth factor 1 receptor)
- FZD2 (frizzled class receptor 2)
- ITM2C (integral membrane protein 2C)
- ALDH3B1 (aldehyde dehydrogenase 3 family member B1)
- APRT (adenine phosphoribosyltransferase)
- ADGRE2 (adhesion G protein-coupled receptor E2)
- FSTL1 (follistatin like 1)
- LCORL (ligand dependent nuclear receptor corepressor like)
- PRDM2 (PR/SET domain 2)
- YBEY (ybeY metalloendoribonuclease)
- SERINC5 (serine incorporator 5)
- PTGES (prostaglandin E synthase)
- PTTG1IP (PTTG1 interacting protein)
- IER2 (immediate early response 2)
- ANKRD13C (ankyrin repeat domain 13C)
- FBXL15 (F-box and leucine rich repeat protein 15)
- SS18L1 (SS18L1 subunit of BAF chromatin remodeling complex)
- BID (BH3 interacting domain death agonist)
- GATA2 (GATA binding protein 2)
- COPS8 (COP9 signalosome subunit 8)
- UBE2A (ubiquitin conjugating enzyme E2 A)
- XIRP1 (xin actin binding repeat containing 1)
- CLTA (clathrin light chain A)
- LIME1 (Lck interacting transmembrane adaptor 1)
- ZNF729 (zinc finger protein 729)
- IFIH1 (interferon induced with helicase C domain 1)
- TMEM135 (transmembrane protein 135)
- MPDU1 (mannose-P-dolichol utilization defect 1)
- PPP2R5C (protein phosphatase 2 regulatory subunit B'gamma)
- ZNF445 (zinc finger protein 445)
- CEP57 (centrosomal protein 57)
- HSPA8 (heat shock protein family A (Hsp70) member 8)
- BLOC1S1 (biogenesis of lysosomal organelles complex 1 subunit 1)
- PPP1R35 (protein phosphatase 1 regulatory subunit 35)
- FDXACB1 (ferredoxin-fold anticodon binding domain containing 1)
- ABHD17A (abhydrolase domain containing 17A, depalmitoylase)
- ARMC7 (armadillo repeat containing 7)
- VAMP4 (vesicle associated membrane protein 4)
- B9D1 (B9 domain containing 1)
- DMGDH (dimethylglycine dehydrogenase)
- SGTB (small glutamine rich tetratricopeptide repeat co-chaperone beta)
- UNC119 (unc-119 lipid binding chaperone)
- ARSG (arylsulfatase G)
- FTH1 (ferritin heavy chain 1)
- MADD (MAP kinase activating death domain)
- ZNF8 (zinc finger protein 8)
- SRD5A3 (steroid 5 alpha-reductase 3)
- ZFP1 (ZFP1 zinc finger protein)
- LRRK1 (leucine rich repeat kinase 1)
- VWA5A (von Willebrand factor A domain containing 5A)
- PLEKHA7 (pleckstrin homology domain containing A7)
- IAH1 (isoamyl acetate hydrolyzing esterase 1 (putative))
- FGFBP1 (fibroblast growth factor binding protein 1)
- SLC35F6 (solute carrier family 35 member F6)
- ANAPC11 (anaphase promoting complex subunit 11)
- LMBR1 (limb development membrane protein 1)
- CCDC150 (coiled-coil domain containing 150)
- TMTC2 (transmembrane O-mannosyltransferase targeting cadherins 2)
- CBR3 (carbonyl reductase 3)
- ABHD4 (abhydrolase domain containing 4, N-acyl phospholipase B)
- PDZD11 (PDZ domain containing 11)
- SLC16A6 (solute carrier family 16 member 6)
- TSPAN3 (tetraspanin 3)
- COX5B (cytochrome c oxidase subunit 5B)
- PGLS (6-phosphogluconolactonase)
- HINT3 (histidine triad nucleotide binding protein 3)
